Gene set: VA-57-TF22_10uM
Species: Homo sapiens
Database: Harmonizome dataset NIBR DRUG-seq U2OS MoA Box Gene Expression Profiles
Description: Dose=10uM (Novartis)
Set type: drug perturbation
Association: gene-drug perturbation associations by differential expression of gene following drug perturbation
Measurement: gene expression by RNA-seq

Increased expression (9):
RPS19 RHOC GUK1 PPIB MYL6 PTP4A3 HDAC5 TNFRSF12A SERF2

Decreased expression (3):
- MAGED1 (MAGE family member D1)
- HSP90AB1 (heat shock protein 90 alpha family class B member 1)
- DNAJC5 (DnaJ heat shock protein family (Hsp40) member C5)
